CPC014 VCAP 6H-s1120-10.0
Homo sapiens, Enrichr library LINCS L1000 Chem Pert

Set type: genes differentially expressed after treatment with a drug or compound
Resource: https://clue.io/

Up-regulated or higher (206):
DDX28, RAD50, INPP5D, JAK3, GTF2H3, CDC40, DUSP1, ARID5B, ALAS1, DDX52, NPM1, MFF, CALD1, C6orf62, ETF1, APOOL, TEDC2, KERA, NOTCH1, HSPA13, DYRK2, APOE, DPF2, SERPINA6, ITPR1,
CFH, PCGF2, AVL9, VWA7, EIF1AX, AK2, P4HTM, HTR5A, LHCGR, ALOX5AP, SPR, BAG4, CHMP6, C4BPA, GOLGA1, COPZ2, CACNB2, COPS7B, ANO2, SIRT3, CLEC16A, EPS8L1, CCND2, KCND3, ALDOB,
SLC19A4P, AIRIM, LMX1B, RETREG2, EMG1, GCFC2, DENND5B, SZRD1, BEST2, EI24, CCR1, PAGR1, EIF2B3, NFIB, TLCD3A, P4HA2, DNAH6, H2BC4, CDC14B, CYP3A43, FBXL12, NABP1, ACAA2, AKR1C3, PNP,
BAX, HNF4G, FAM131B, PPP1R26, RASL12, ZNF821, AASS, INKA2, FCGR2C, FAM120A, STUM, BBX, PRKCQ, USP1, HEMK1, ANGPTL2, BHMT2, GTF2E2, HSPH1, KCNQ2, ADCK2, CIZ1, AHCYL2, C1QB, INTS3,
AURKA, KIF15, ACVRL1, DICER1, MARS1, LSM14A, ENPP1, NOP16, ACAD8, APPBP2, CD8B, IL4R, EGFR, AOX1, ALAD, DDX10, ARHGDIA, TAF7L, CALCRL, PEA15, EIF4EBP2, FBL, RASA1, WFDC8, TAF1A,
GHR, PTK2B, C1orf116, ANKRA2, KIF5C, CACNA1B, CAPG, ABCA2, SORBS3, PLEKHJ1, CERS4, JAM2, PKP3, COPS8, CDC42BPA, WASHC3, SUV39H1, DHRS12, BMP3, DYSF, ACO2, ITCH, EDEM3, ANXA11, CALU,
OTUB1, NRF1, FERMT2, TBC1D1, ATP5MJ, DPM2, CACNA1D, ARID1A, GYPA, GNAI3, DPM3, SYTL2, ZNF586, NOX4, MELK, HLA-DMA, ZNF862, GAPDH, INHBE, AOC1, ODR4, PON1, APMAP, FOXC2, RAB3GAP2,
GGA2, AMDHD2, BFSP2, PPARG, BMP7, DMTN, C1QA, ADAR, CRISP1, SYK, CD59, ARHGAP28, ADCY2, TAF4, LAMB4, BCL7C, DUSP5, CCKBR, ANP32A, PLPBP, NPTN, ATP2B2, IGFBP1, PPID, CA12,
IL6ST, MAB21L1, COL1A1, SPAG7, CLTA, CAT

Down-regulated or lower (108):
- ACHE (acetylcholinesterase (Yt blood group))
- ACSBG1 (acyl-CoA synthetase bubblegum family member 1)
- ACSL5 (acyl-CoA synthetase long chain family member 5)
- ADK (adenosine kinase)
- AKR1C1 (aldo-keto reductase family 1 member C1)
- AKR7A3 (aldo-keto reductase family 7 member A3)
- ALDH6A1 (aldehyde dehydrogenase 6 family member A1)
- ALMS1 (ALMS1 centrosome and basal body associated protein)
- AMH (anti-Mullerian hormone)
- AMMECR1 (AMMECR nuclear protein 1)
- APEH (acylaminoacyl-peptide hydrolase)
- ARAP2 (ArfGAP with RhoGAP domain, ankyrin repeat and PH domain 2)
- ARF1 (ARF GTPase 1)
- ARHGAP15 (Rho GTPase activating protein 15)
- ARID4B (AT-rich interaction domain 4B)
- ARNT2 (aryl hydrocarbon receptor nuclear translocator 2)
- ATOX1 (antioxidant 1 copper chaperone)
- ATP2A3 (ATPase sarcoplasmic/endoplasmic reticulum Ca2+ transporting 3)
- ATP5MG (ATP synthase membrane subunit g)
- ATP6V1D (ATPase H+ transporting V1 subunit D)
- ATRX (ATRX chromatin remodeler)
- B3GALT1 (beta-1,3-galactosyltransferase 1)
- BEGAIN (brain enriched guanylate kinase associated)
- BLK (BLK proto-oncogene, Src family tyrosine kinase)
- BTN2A1 (butyrophilin subfamily 2 member A1)
- CAPZB (capping actin protein of muscle Z-line subunit beta)
- CASP3 (caspase 3)
- CCL5 (C-C motif chemokine ligand 5)
- CD74 (CD74 molecule)
- CENPM (centromere protein M)
- CES1P1 (carboxylesterase 1 pseudogene 1)
- CFLAR (CASP8 and FADD like apoptosis regulator)
- CHD3 (chromodomain helicase DNA binding protein 3)
- CHD9 (chromodomain helicase DNA binding protein 9)
- CHKB (choline kinase beta)
- CLIC3 (CLIC family member 3)
- CNDP2 (carnosine dipeptidase 2)
- CROCC (ciliary rootlet coiled-coil, rootletin)
- CRYZ (crystallin zeta)
- CTSE (cathepsin E)
- CTTN (cortactin)
- DDX19A (DEAD-box helicase 19A)
- DSP (desmoplakin)
- EFCAB14 (EF-hand calcium binding domain 14)
- ELK4 (ETS transcription factor ELK4)
- ELMO2 (engulfment and cell motility 2)
- ENAH (ENAH actin regulator)
- EPRS1 (glutamyl-prolyl-tRNA synthetase 1)
- ERG (ETS transcription factor ERG)
- FANCI (FA complementation group I)
- FBXO11 (F-box protein 11)
- FOXD2 (forkhead box D2)
- G6PC2 (glucose-6-phosphatase catalytic subunit 2)
- GATA3 (GATA binding protein 3)
- GCAT (glycine C-acetyltransferase)
- GINS1 (GINS complex subunit 1)
- GPR161 (G protein-coupled receptor 161)
- HLA-DRA (major histocompatibility complex, class II, DR alpha)
- HNRNPH2 (heterogeneous nuclear ribonucleoprotein H2)
- IDH1 (isocitrate dehydrogenase (NADP(+)) 1)
- IFT122 (intraflagellar transport 122)
- IL1B (interleukin 1 beta)
- ING4 (inhibitor of growth family member 4)
- KARS1 (lysyl-tRNA synthetase 1)
- KCNJ13 (potassium inwardly rectifying channel subfamily J member 13)
- KCNJ14 (potassium inwardly rectifying channel subfamily J member 14)
- KDELR2 (KDEL endoplasmic reticulum protein retention receptor 2)
- KLK5 (kallikrein related peptidase 5)
- KRT31 (keratin 31)
- MBNL2 (muscleblind like splicing regulator 2)
- METTL4 (methyltransferase 4, N6-adenosine)
- MMP1 (matrix metallopeptidase 1)
- MTCL1 (microtubule crosslinking factor 1)
- MVB12B (multivesicular body subunit 12B)
- MYL9 (myosin light chain 9)
- MYO1F (myosin IF)
- NOC2L (NOC2 like nucleolar associated transcriptional repressor)
- NUP210 (nucleoporin 210)
- PAFAH1B1 (platelet activating factor acetylhydrolase 1b regulatory subunit 1)
- PCM1 (pericentriolar material 1)
- PLEKHH3 (pleckstrin homology, MyTH4 and FERM domain containing H3)
- PPP2R5D (protein phosphatase 2 regulatory subunit B'delta)
- PROS1 (protein S)
- PTPRK (protein tyrosine phosphatase receptor type K)
- PUM2 (pumilio RNA binding family member 2)
- RAB21 (RAB21, member RAS oncogene family)
- RECK (reversion inducing cysteine rich protein with kazal motifs)
- RPAP1 (RNA polymerase II associated protein 1)
- SMNDC1 (survival motor neuron domain containing 1)
- SNHG20 (small nucleolar RNA host gene 20)
- SOCS2 (suppressor of cytokine signaling 2)
- SPATA6 (spermatogenesis associated 6)
- SPATA7 (spermatogenesis associated 7)
- SPTAN1 (spectrin alpha, non-erythrocytic 1)
- STK25 (serine/threonine kinase 25)
- TMEM242 (transmembrane protein 242)
- TMEM94 (transmembrane protein 94)
- TRAPPC6A (trafficking protein particle complex subunit 6A)
- TRMO (tRNA methyltransferase O)
- TRPV6 (transient receptor potential cation channel subfamily V member 6)
- UBE3C (ubiquitin protein ligase E3C)
- ZNF787 (zinc finger protein 787)
- ZNHIT3 (zinc finger HIT-type containing 3)
- ZRSR2 (zinc finger CCCH-type, RNA binding motif and serine/arginine rich 2)
- ZSCAN12 (zinc finger and SCAN domain containing 12)
- ZSCAN16 (zinc finger and SCAN domain containing 16)
- ZYX (zyxin)
- ZZEF1 (zinc finger ZZ-type and EF-hand domain containing 1)
